BRD-K78549347_-666_MCF7_24.0_h_10.0_um
Homo sapiens, Harmonizome dataset LINCS L1000 CMAP Signatures of Differentially Expressed Genes for Small Molecules

Set type: small molecule perturbation
Association: gene-small molecule associations by differential expression of gene following small molecule perturbation
Measurement: gene expression by L1000 assay

Increased expression (41):
- TSKU (tsukushi, small leucine rich proteoglycan)
- NQO1 (NAD(P)H quinone dehydrogenase 1)
- KRT6A (keratin 6A)
- ABCC3 (ATP binding cassette subfamily C member 3)
- PGD (phosphogluconate dehydrogenase)
- PALLD (palladin, cytoskeletal associated protein)
- TIPARP (TCDD inducible poly(ADP-ribose) polymerase)
- AP2M1 (adaptor related protein complex 2 subunit mu 1)
- KMO (kynurenine 3-monooxygenase)
- AKR1C2 (aldo-keto reductase family 1 member C2)
- SQSTM1 (sequestosome 1)
- DUSP5 (dual specificity phosphatase 5)
- MAPKAPK2 (MAPK activated protein kinase 2)
- DDIT4 (DNA damage inducible transcript 4)
- CYP1B1 (cytochrome P450 family 1 subfamily B member 1)
- F13A1 (coagulation factor XIII A chain)
- PRDX2 (peroxiredoxin 2)
- NAMPT (nicotinamide phosphoribosyltransferase)
- GULP1 (GULP PTB domain containing engulfment adaptor 1)
- G6PD (glucose-6-phosphate dehydrogenase)
- ALDH3A1 (aldehyde dehydrogenase 3 family member A1)
- GSTA1 (glutathione S-transferase alpha 1)
- AKR1B10 (aldo-keto reductase family 1 member B10)
- KYNU (kynureninase)
- 1060P11.3
- RAP1GAP (RAP1 GTPase activating protein)
- ABHD4 (abhydrolase domain containing 4, N-acyl phospholipase B)
- AKR1C1 (aldo-keto reductase family 1 member C1)
- TRIM16 (tripartite motif containing 16)
- HEY1 (hes related family bHLH transcription factor with YRPW motif 1)
- GCLC (glutamate-cysteine ligase catalytic subunit)
- TXNRD1 (thioredoxin reductase 1)
- PLPP2 (phospholipid phosphatase 2)
- ABCC1 (ATP binding cassette subfamily C member 1 (ABCC1 blood group))
- NEBL (nebulette)
- AKR1C3 (aldo-keto reductase family 1 member C3)
- HMOX1 (heme oxygenase 1)
- GCLM (glutamate-cysteine ligase modifier subunit)
- ME1 (malic enzyme 1)
- ZNF586 (zinc finger protein 586)
- ABCG1 (ATP binding cassette subfamily G member 1)

Decreased expression (10):
CA2 ERBB4 KRT23 LSM5 LYZ NR4A2 TENT5A TOB1 TSPAN4 ZBTB18
